Experiment: HNF1B OE HUMAN GSE3308 CREEDSID GENE 1750 DOWN
Species: Homo sapiens
Database: ChEA3 benchmark signatures
Content: genes that go down after a single transcription factor is knocked out, knocked down or overexpressed (GEO study)

Genes (269):
DUS1L, EIF4A2, NDUFV1, PUM1, CHAF1B, DENR, HSPA14, BTF3, NDC80, P4HB, TALDO1, CDIPT, VPS35, RPS11, CANX, TACC3, RPL32, TMBIM6, PSMB1, PFN1, RPL27, CLDND1, SIRT2, RPS6, TRMT112,
SLC25A3, RAN, COPS3, ETFA, DCXR, PAPSS1, ATP5F1A, HSPA8, RPP30, RPS14P3, SMNDC1, FAU, NIF3L1, DCTPP1, MIF, PPP1CC, RAB8A, YARS1, UQCC1, POLR2J, RPL7A, DAZAP1, POLR2F, LMNB2, NME1-NME2,
HADHB, SRSF9, PDCD6IP, RPS8, NDUFA13, SCML2, ILF2, TTI1, BLOC1S5, RPS18, HSPA9, BEX1, YTHDC1, NUCLEOLIN, PKD1P1, PARP1, NABP2, PTGES3, SEM1, LDHA, VIM, ZNF711, RPS2, LMNB1, ADNP,
SLC25A6, SLC25A5, PRPF8, HNRNPA2B1, BABAM1, RPL18, RPSA, CDC73, TAF15, DCP2, PKM, PLEKHA1, ATP5PD, POLR2G, QARS, LSM6, UBA1, NGRN, GEMIN6, GADD45A, BHLHE40, PWP2, RACK1, HSPD1, EEF1A1,
MPDU1, MATR3, CAPNS1, CPOX, NETO2, MSX1, ATP1A1, HMGB1, PPA1, PSMD14, NPM1, ENO1, TRAP1, RPS15A, ATP6V1A, WDR26, MRTO4, DDX21, NDUFV2, RPS24, LSM7, BCL10, RPL21, OAT, TIPIN,
TOMM22, GLA, SRSF1, ABHD11, FAF1, ERH, GOLGA8B, SUB1, VDAC2, CSRP2, RPL38, TIMM8B, AARS1, YBX1, CTNNAL1, SHLD2, HEXB, METAP2, STRAP, TM9SF2, RPL11, ARCN1, NME4, RPS4X, MCM3,
RPS16, RIOK2, SNRPE, XRCC6, RBM39, EIF3H, AKR1A1, TAF7, SNRPF, NRDC, AKAP12, IARS1, KIF1B, PPP2R1A, POLR2E, LDHB, ARF5, PRMT1, ARL6IP1, RRM1, CCNH, PPP2R2A, UBE2C, CHIC2, RPS13,
RPS5, UCHL1, PARK7, RPF1, DDX31, GARS1, BCAS2, ACLY, EEF1A1P9, EEF1G, SERF2, RPL18AP3, CFL1, PABPC4, RPL23, NOP53, CYB5R3, SFPQ, TAF11, RPS19, HNRNPH3, RPL23A, RPL36AL, RPL36A, PTMA,
H2AX, SRSF7, EEF2, ATP6V1G1, RPL30, PTPRO, MAT2B, NDUFAB1, RPS15, CCT5, COPS6, CDK4, ARPC5L, ACTR10, SOD1, NDUFA1, RPL9, PSMC5, PRKDC, UBE2S, FTSJ3, SLC35B1, HNRNPA1, AHSA1, RPL35A,
CWF19L1, GET1, UQCRQ, RPS12, CALCOCO2, OAZ1, COX6A1, UBC, PHB2, SINHCAF, FOXC1, ATP5IF1, SERBP1, HSP90B1, EIF2S2, WDR77, UQCRH, HSD17B12, YARS2, DHX15, SND1, SEC31B, TRMT5, MEA1, HYOU1,
VPS51, TASOR2, CBR1, MRPS27, RWDD1, TUBB3, H3-3B, UQCRFS1, HLA-C, HNRNPH2, AKR1B1, WDR18, ATF4, DYNC1H1, LRRC59, APP, RPL36, RHOA, TOMM7
